Silenced gene: CYB5R3
Species: Homo sapiens
Database: CM4AI KOLF21J CRISPRi Gene Perturbation Atlas, Harmonizome

Up-regulated genes (210):
ADAM2, TMEM132C, SORBS1, UCP1, PRRT1, FOXC2, ELOVL3, TMPRSS15, PPIG, CIDEA, C2orf78, HMGB4, BEND2, ATP6V0E2, RAB41, LRRK2, ACER1, SYTL4, CCDC198, IL16, PRR18, DKK1, VCX3A, FOXQ1, GSTT2B,
CXCL2, ACTC1, CPLX3, CLDN9, SYNGAP1, F7, AVP, DGUOK, VWCE, LST1, ACSM4, GATA4, CST4, HAVCR1, LAX1, SYNGR4, ZNF620, ASCL3, SMYD1, PIWIL3, TNFRSF25, PAX2, OR1C1, UTS2B, SRPRA,
ACOT12, INHBB, ROS1, METTL21C, OR52N5, EME1, EVC2, SFMBT1, CHRM3, MAMDC4, SLITRK1, ACP2, ZPLD1, PCDHGA12, TPM4, PGK1, SPINK9, PTH1R, C3AR1, MYH6, ITGB3, SOAT2, ZMYND10, CFI, GALR1,
WNT16, NICOL1, PTPN22, STMND1, COX6A2, SFTA2, GSC2, TIPE2, MYOZ2, TMPRSS6, TMEM176A, CRH, ACE2, GRIN2D, NUP93, ZBTB18, IDI2, CSPG4, STOML3, SLFN11, RNF183, CEACAM8, HBZ, SMIM45, CCDC116,
ACACB, CLRN2, CCR6, LGALS14, TBC1D26, TMIGD2, PGRMC2, MYL9, CALHM3, SLC5A7, TLR6, SERPINA5, ANKRD30A, SIM1, VTI1A, F2, TLR4, ADH1C, CD300A, PODNL1, RGS9, ASB11, P2RX3, TPI1, TLX3,
FSAF1, PRXL2A, SHISA6, KCNE2, ZEB2, NOS2, ZNF704, CSF3R, TPH1, MLN, ST6GALNAC1, MUC17, P2RX7, TBATA, NPC1L1, UGT2B4, CDK5RAP1, KLHL10, VCL, BNIP3, MRPS18B, HECTD4, PARP3, PSKH2, CERKL,
TRARG1, SP5, TSBP1, ZNF593OS, SLC38A3, CEACAM20, C8orf48, POTEF, SRPK3, C1QL4, SLC25A31, OR2AT4, SIRPB1, FOXA1, FAM237B, TPM2, PATE1, LORICRIN, SLC10A4, SLC25A39, CHRNB3, CSRP3, HTR4, ALKBH8, LRGUK,
DBP, MAGEB17, TRPM4, DHX38, F5, CAVIN4, CXCR5, IGFBP4, TRIM55, HTD2, EPO, THAP5, IZUMO4, COXFA4L2, ACTG1, RHAG, HNF1B, BATF2, TAS2R5, GHRH, SLC26A1, KL, ENTPD8, KCNN4, IHO1,
SOCS7, CPA4, DIPK1C, SCNN1B, SDR9C7, TAF9B, NPY2R, LTK, FLNA, PTGDR2
